Gene list: HSD17B1
Species: Homo sapiens
Database: Enrichr library LINCS L1000 CRISPR KO Consensus Sigs
Set type: genes differentially expressed after knockdown, knockout, mutation or overexpression of the named gene
Resource: https://maayanlab.cloud/sigcom-lincs/#/Download

Up-regulated or higher (246):
ABCA8, ACKR3, ACSL4, ADGRL2, ADH1B, ADIPOQ, AGT, AK4, AKR1C3, AKR7A2, ALG5, ANGPT1, ANOS1, ANPEP, ARPC5, ASPA, ASPH, ASPN, ATF1, C1D, C7, CA2, CAPZA2, CASP4, CD300A,
CD36, CD52, CD58, CD69, CD93, CDCA4, CDK1, CDKN2C, CDKN3, CDO1, CFI, CGRRF1, CHMP2B, CILP, CKLF, CKS1B, CLEC2B, CLIC2, CLIC5, CNN3, COL10A1, COL3A1, COL5A1, COL5A2, COMMD10,
COMMD8, COPS4, CPE, CPVL, CRYZ, CXCL14, CYB5R4, CYBRD1, DCK, DCN, DCXR, DMAC2L, DOK5, DPM1, DPYD, ECM2, EFEMP1, EIF1AY, EIF5A, EPYC, EVI2A, F2R, F2RL1, FABP4, FABP5,
FASTKD3, FCGR2B, FRZB, GAS1, GATM, GBP1, GCA, GGH, GIMAP6, GLIPR1, GNG11, GOLT1B, GPR65, GSTO1, HAT1, HBB, HNMT, HOPX, HOXB2, HS2ST1, HSDL2, HTRA1, IFI44, IFT52, IGF1,
IL1R1, IMPA2, IQGAP2, ITGAE, KCNE4, KCNJ8, LACTB2, LAMP5, LIPA, LMO2, LOX, LPAR6, LPL, LRRC17, LSM5, LSM6, LY96, LYPLA1, LYVE1, LYZ, MAD2L1, MCTP1, MCUB, MCUR1, MDFIC,
MED28, MFAP2, MOCS2, MRPL13, MRPL15, MRPS28, MRPS30, MS4A4A, MSR1, MT1E, NAT1, NDN, NDUFB3, NDUFB5, NDUFB6, NID1, NMU, NNMT, NR2F1, NREP, NSL1, NUDT9, NUP37, NUSAP1, NXT2,
OIP5, OSTM1, PCK1, PCLAF, PDGFD, PDGFRA, PDLIM3, PEG3, PEX2, PIGP, PLA2G2A, PLAC8, PLIN1, PLN, PLOD2, PLPBP, PLS3, PLSCR4, POGLUT2, POLE2, PPA2, PRDX3, PRDX4, PRKAR2B, PRKD3,
PSMB3, PSMD10, PTPRC, PTX3, RARRES2, RBM3, RCN2, RGL1, RGS4, RIDA, RNASE1, RPA3, RPS4Y1, RTN2, S100A9, S1PR1, SAMSN1, SAR1B, SCAND1, SCG2, SCRG1, SDC2, SDHD, SELENOF, SELENOP,
SIVA1, SKP1, SLN, SNAI2, SNRPG, SNX10, SPARCL1, SPART, SPINK2, SPON1, SUB1, SUMO3, TAGLN, TEX30, TFPI, TGFB3, THBS1, THBS2, THY1, TIMM22, TIMM8B, TMED7, TMEM123, TMEM126B, TMEM14A,
TMEM14B, TMEM158, TMEM165, TMEM176A, TMEM176B, TMEM50B, TMEM70, TMSB15A, TMT1A, TMX1, TNFAIP6, TNNT1, TPRKB, TSPAN12, TSPAN3, TTC33, TXNDC9, VCAM1, VNN1, VNN2, ZNHIT3

Down-regulated or lower (242):
ACAN, ACTN4, ADGRE5, ADO, AGO3, AKAP9, ALDH2, ALDH5A1, ANO1, AP3D1, APOD, ARID1A, ASNS, ATF7IP, AUTS2, BAG3, BAZ2A, BCAS3, BCR, BHLHE41, BIK, BRD2, BSDC1, BTG2, CALCOCO1,
CAPG, CAPNS1, CD151, CD79A, CD81, CDK5RAP3, CDKN1A, CEACAM6, CHAC1, CHD8, CIZ1, CLASRP, CLIP2, CNOT3, COBL, COCH, COG7, COL9A2, CST1, CST7, CTBP2, CXCL13, DAPK3, DDAH1, DNAJB2,
DNAJC7, DNM2, DOHH, DSP, ECHDC2, ECPAS, EGR1, EHD3, EHMT2, EIF3A, ELANE, ERCC5, FAAH, FAM50A, FIS1, FLNA, FUS, FXR1, GALNT3, GATAD1, GNA11, GNL2, GOLGA8A, GOLGB1, GP1BB,
GPRC5A, GREB1, GRIA2, GRN, GSE1, HIP1R, HIVEP2, HNRNPA1, HNRNPU, HSP90B1, HSPA1A, HSPA5, IFT122, IL2RG, INPP4B, INPPL1, IPO13, IRS2, ITGA3, ITGB4, ITGBL1, JMJD6, KANK1, KCNJ16, KDM5A,
KLC1, KLHL24, KLK11, KLK2, KLK3, KMT2A, KMT2B, KMT5B, KRT14, KRT18, LAMB3, LAMC2, LBH, LEF1, LONP2, LTBP3, LTK, LYST, MACF1, MAD1L1, MAP4K4, MAP7, MARF1, MAT2A, MAZ,
MED13L, MICAL1, MICAL3, MKNK2, MKRN1, MLXIP, MS4A3, MSMB, MUC5B, MXRA7, MZB1, NADSYN1, NASP, NBEAL2, NBPF10, NCOR2, NFATC3, NFKB2, NKX3-1, NOP2, NPIPA1, NPIPB3, NSUN5, NUMA1, OFD1,
OGA, OS9, P4HB, PACSIN2, PAN2, PCDH9, PDZK1IP1, PERP, PGD, PGGHG, PIEZO1, PILRB, PKN1, PLCB4, PLXNA1, PLXNB2, PNN, POU2AF1, PPP1R15A, PRAME, PRKCSH, PRKCZ, PRKRIP1, PTCH1, PUM1,
PXN, PYGB, QPCT, RAB5B, RABEP2, RAD23B, RALGDS, RASA4, RBPJ, RELB, RETREG1, RNF40, RPL10, RRBP1, RSRP1, S100A11, SBF1, SETD5, SF3B2, SH3GLB2, SIRT3, SLC1A1, SLC1A5, SLC38A1, SLC7A5,
SMARCA2, SMARCC2, SNRNP70, SORBS2, SOX4, SPAG1, SRRM2, STC2, STK38, STK39, STXBP2, TACC2, TAPBP, TBCD, TENT5C, TFPI2, TGFA, TGM2, TM9SF3, TNK2, TP63, TPD52L1, TRAPPC3, TRIM29, TRPM4,
TSC2, TSPYL5, TUG1, TXLNA, UBA1, USP47, VGF, VGLL4, WNK1, YBX3, YLPM1, ZDHHC11, ZFAND5, ZFP36L2, ZMIZ2, ZNF185, ZSWIM8
